CRCGN016_MCF10A.TP53.M_24H:K13
Homo sapiens, Harmonizome dataset Carcinogenome Chemical Perturbation Carcinogenicity Signatures

1,2-dibromo-3-chloropropane 99.3 um perturbation at 24 h in MCF10A.TP53.M (Carcinogenome)

Set type: small molecule perturbation
Association: gene-small molecule perturbation associations by differential expression of gene following small molecule perturbation
Measurement: gene expression by L1000 assay

Increased expression (12):
- GPER1 (G protein-coupled estrogen receptor 1)
- CNRIP1 (cannabinoid receptor interacting protein 1)
- CCP110 (centriolar coiled-coil protein 110)
- CASP2 (caspase 2)
- CIAO3 (cytosolic iron-sulfur assembly component 3)
- TBX2 (T-box transcription factor 2)
- HBA1 (hemoglobin subunit alpha 1)
- TLCD3A (TLC domain containing 3A)
- DHRS2 (dehydrogenase/reductase 2)
- HLA-DRA (major histocompatibility complex, class II, DR alpha)
- WIF1 (Wnt inhibitory factor 1)
- STAT3 (signal transducer and activator of transcription 3)

Decreased expression (11):
NPDC1, ITGAE, KIF14, COTL1, SLC7A5, FASTKD5, XPNPEP1, PFN1, BASP1, RPS6KA1, APOA4
